Pyridoxine (hydrochloride)_RPMI-7951
Homo sapiens, Harmonizome dataset Tahoe Therapeutics Tahoe 100M Perturbation Atlas

Pyridoxine (hydrochloride) perturbation in RPMI-7951 cell line (Tahoe Therapeutics)

Set type: drug perturbation
Association: gene-drug perturbation associations by differential expression of gene following drug perturbation
Measurement: gene expression by RNA-seq

Increased expression (100):
- STC1 (stanniocalcin 1)
- CD44 (CD44 molecule (IN blood group))
- IGFBP3 (insulin like growth factor binding protein 3)
- SPARC (secreted protein acidic and cysteine rich)
- DCBLD2 (discoidin, CUB and LCCL domain containing 2)
- WWTR1 (WW domain containing transcription regulator 1)
- PALM2AKAP2 (PALM2 and AKAP2 fusion)
- SMAD3 (SMAD family member 3)
- SVIL (supervillin)
- GAPDH (glyceraldehyde-3-phosphate dehydrogenase)
- SP100 (SP100 nuclear body protein)
- SRRM2 (serine/arginine repetitive matrix 2)
- EIF2AK2 (eukaryotic translation initiation factor 2 alpha kinase 2)
- STAT1 (signal transducer and activator of transcription 1)
- NRIP1 (nuclear receptor interacting protein 1)
- MX1 (MX dynamin like GTPase 1)
- NRP1 (neuropilin 1)
- TMEM178B (transmembrane protein 178B)
- FLNB (filamin B)
- HMGA2 (high mobility group AT-hook 2)
- AKAP12 (A-kinase anchoring protein 12)
- THBS1 (thrombospondin 1)
- ANXA2 (annexin A2)
- SERPINE1 (serpin family E member 1)
- PARP14 (poly(ADP-ribose) polymerase family member 14)
- ZBTB38 (zinc finger and BTB domain containing 38)
- MSN (moesin)
- SETBP1 (SET binding protein 1)
- KPNA4 (karyopherin subunit alpha 4)
- CLIC4 (CLIC family member 4)
- ENO1 (enolase 1)
- FAT1 (FAT atypical cadherin 1)
- MYH9 (myosin heavy chain 9)
- FLNA (filamin A)
- COL5A3 (collagen type V alpha 3 chain)
- EHBP1 (EH domain binding protein 1)
- EEF2 (eukaryotic translation elongation factor 2)
- TIMP3 (TIMP metallopeptidase inhibitor 3)
- PMP22 (peripheral myelin protein 22)
- PHC2 (polyhomeotic homolog 2)
- RIGI (RNA sensor RIG-I)
- PLSCR1 (phospholipid scramblase 1)
- HUWE1 (HECT, UBA and WWE domain containing E3 ubiquitin protein ligase 1)
- KMT2E (lysine methyltransferase 2E (inactive))
- ITGA5 (integrin subunit alpha 5)
- CALM2 (calmodulin 2)
- NFATC2 (nuclear factor of activated T cells 2)
- VCL (vinculin)
- UBC (ubiquitin C)
- MAP4K4 (mitogen-activated protein kinase kinase kinase kinase 4)
- IFIT3 (interferon induced protein with tetratricopeptide repeats 3)
- ITGB1 (integrin subunit beta 1)
- SAMD9L (sterile alpha motif domain containing 9 like)
- MBNL1 (muscleblind like splicing regulator 1)
- DDX60L (DExD/H-box 60 like)
- NT5E (5'-nucleotidase ecto)
- ASPH (aspartate beta-hydroxylase)
- NPAS2 (neuronal PAS domain protein 2)
- HIVEP3 (HIVEP zinc finger 3)
- TGM2 (transglutaminase 2)
- NCOA7 (nuclear receptor coactivator 7)
- RNF213 (ring finger protein 213)
- PLOD2 (procollagen-lysine,2-oxoglutarate 5-dioxygenase 2)
- MACF1 (microtubule actin crosslinking factor 1)
- RSAD2 (radical S-adenosyl methionine domain containing 2)
- IFI44L (interferon induced protein 44 like)
- EPSTI1 (epithelial stromal interaction 1)
- GFPT2 (glutamine--fructose-6-phosphate transaminase 2)
- NIPBL (NIPBL cohesin loading factor)
- MX2 (MX dynamin like GTPase 2)
- SIPA1L1 (signal induced proliferation associated 1 like 1)
- NPM1 (nucleophosmin 1)
- ANGPTL4 (angiopoietin like 4)
- HSPA8 (heat shock protein family A (Hsp70) member 8)
- PITPNC1 (phosphatidylinositol transfer protein cytoplasmic 1)
- SPTBN1 (spectrin beta, non-erythrocytic 1)
- EMP1 (epithelial membrane protein 1)
- ELL2 (elongation factor for RNA polymerase II 2)
- ARHGAP21 (Rho GTPase activating protein 21)
- HSP90AA1 (heat shock protein 90 alpha family class A member 1)
- LAMC1 (laminin subunit gamma 1)
- NID1 (nidogen 1)
- TBC1D5 (TBC1 domain family member 5)
- GSK3B (glycogen synthase kinase 3 beta)
- ARHGEF12 (Rho guanine nucleotide exchange factor 12)
- PPFIBP1 (PPFIB scaffold protein 1)
- GLIS3 (GLIS family zinc finger 3)
- BCAR3 (BCAR3 adaptor protein, NSP family member)
- ITGA11 (integrin subunit alpha 11)
- FRMD4A (FERM domain containing 4A)
- PLEC (plectin)
- STAT3 (signal transducer and activator of transcription 3)
- COL4A1 (collagen type IV alpha 1 chain)
- OAS2 (2'-5'-oligoadenylate synthetase 2)
- TBC1D8 (TBC1 domain family member 8)
- HIF1A (hypoxia inducible factor 1 subunit alpha)
- ADAR (adenosine deaminase RNA specific)
- IFIT1 (interferon induced protein with tetratricopeptide repeats 1)
- IL6ST (interleukin 6 cytokine family signal transducer)
- PLEKHA4 (pleckstrin homology domain containing A4)

Decreased expression (100):
- CDH13 (cadherin 13)
- GBE1 (1,4-alpha-glucan branching enzyme 1)
- HSPA5 (heat shock protein family A (Hsp70) member 5)
- NDRG1 (N-myc downstream regulated 1)
- KCNMA1 (potassium calcium-activated channel subfamily M alpha 1)
- FNDC3B (fibronectin type III domain containing 3B)
- MMP12 (matrix metallopeptidase 12)
- CXCL8 (C-X-C motif chemokine ligand 8)
- GRB10 (growth factor receptor bound protein 10)
- HSP90B1 (heat shock protein 90 beta family member 1)
- COL1A1 (collagen type I alpha 1 chain)
- PSD3 (pleckstrin and Sec7 domain containing 3)
- AGAP1 (ArfGAP with GTPase domain, ankyrin repeat and PH domain 1)
- COL5A1 (collagen type V alpha 1 chain)
- CD109 (CD109 molecule)
- TRIO (trio Rho guanine nucleotide exchange factor)
- TENT5A (terminal nucleotidyltransferase 5A)
- TMSB10 (thymosin beta 10)
- GOLGA4 (golgin A4)
- RAB7A (RAB7A, member RAS oncogene family)
- BNIP3L (BCL2 interacting protein 3 like)
- LOXL2 (lysyl oxidase like 2)
- DIP2C (DIP2 acetate--CoA ligase C (putative))
- MCTP2 (multiple C2 and transmembrane domain containing 2)
- COL6A1 (collagen type VI alpha 1 chain)
- HM13 (histocompatibility minor 13)
- GFPT1 (glutamine--fructose-6-phosphate transaminase 1)
- ZMYND8 (zinc finger MYND-type containing 8)
- BCAT1 (branched chain amino acid transaminase 1)
- HDLBP (high density lipoprotein binding protein)
- CADM1 (cell adhesion molecule 1)
- ITPR1 (inositol 1,4,5-trisphosphate receptor type 1)
- CEMIP (cell migration inducing hyaluronidase 1)
- PDIA5 (protein disulfide isomerase family A member 5)
- PCBP3 (poly(rC) binding protein 3)
- TNS3 (tensin 3)
- UBE2E2 (ubiquitin conjugating enzyme E2 E2)
- LPCAT2 (lysophosphatidylcholine acyltransferase 2)
- SEC24D (SEC24 homolog D, COPII component)
- COL6A2 (collagen type VI alpha 2 chain)
- RAB2A (RAB2A, member RAS oncogene family)
- GNB1 (G protein subunit beta 1)
- MAP4 (microtubule associated protein 4)
- ADAMTS6 (ADAM metallopeptidase with thrombospondin type 1 motif 6)
- NAMPT (nicotinamide phosphoribosyltransferase)
- PDE4D (phosphodiesterase 4D)
- PGK1 (phosphoglycerate kinase 1)
- MAGI2 (membrane associated guanylate kinase, WW and PDZ domain containing 2)
- DNAJC3 (DnaJ heat shock protein family (Hsp40) member C3)
- FTL (ferritin light chain)
- SEC61A1 (SEC61 translocon subunit alpha 1)
- NHS (NHS actin remodeling regulator)
- ERO1A (endoplasmic reticulum oxidoreductase 1 alpha)
- COL7A1 (collagen type VII alpha 1 chain)
- RND3 (Rho family GTPase 3)
- EGFR (epidermal growth factor receptor)
- PDIA3 (protein disulfide isomerase family A member 3)
- PGM3 (phosphoglucomutase 3)
- P4HB (prolyl 4-hydroxylase subunit beta)
- FNIP1 (folliculin interacting protein 1)
- FGFR1 (fibroblast growth factor receptor 1)
- LPAR1 (lysophosphatidic acid receptor 1)
- ZFAND3 (zinc finger AN1-type containing 3)
- COPB2 (coat protein complex I subunit beta 2)
- TMEM165 (transmembrane protein 165)
- SPDYA (speedy/RINGO cell cycle regulator family member A)
- FBXO32 (F-box protein 32)
- CA12 (carbonic anhydrase 12)
- ABCA1 (ATP binding cassette subfamily A member 1)
- LIMS1 (LIM zinc finger domain containing 1)
- ANO10 (anoctamin 10)
- SLC24A3 (solute carrier family 24 member 3)
- EGR1 (early growth response 1)
- RHOQ (ras homolog family member Q)
- TNRC6B (trinucleotide repeat containing adaptor 6B)
- KDM4B (lysine demethylase 4B)
- AFF3 (ALF transcription elongation factor 3)
- INHBA (inhibin subunit beta A)
- ZHX2 (zinc fingers and homeoboxes 2)
- RABGEF1 (RAB guanine nucleotide exchange factor 1)
- TRPM7 (transient receptor potential cation channel subfamily M member 7)
- GNAS (GNAS complex locus)
- CHD9 (chromodomain helicase DNA binding protein 9)
- SEC31A (SEC31 homolog A, COPII component)
- SPOCK1 (SPARC (osteonectin), cwcv and kazal like domains proteoglycan 1)
- SLC41A2 (solute carrier family 41 member 2)
- TTC3 (tetratricopeptide repeat domain 3)
- BRIP1 (BRCA1 interacting DNA helicase 1)
- RAB1A (RAB1A, member RAS oncogene family)
- ARF4 (ARF GTPase 4)
- LMAN1 (lectin, mannose binding 1)
- SUPT3H (SPT3 homolog, SAGA and STAGA complex component)
- CDON (cell adhesion associated, oncogene regulated)
- SRP54 (signal recognition particle 54)
- ANKRD10 (ankyrin repeat domain 10)
- PARVB (parvin beta)
- MTDH (metadherin)
- SND1 (staphylococcal nuclease and tudor domain containing 1)
- DDR2 (discoidin domain receptor tyrosine kinase 2)
- SCD (stearoyl-CoA desaturase)
